# Digitoxin-1 mg/kg in Corn Oil-Rat-Heart-1d

Organism: Rattus norvegicus
Source: Enrichr library DrugMatrix
Set type: genes differentially expressed in rat or human cells and tissues after a compound
Resource: https://ntp.niehs.nih.gov/drugmatrix/

Up-regulated or higher (280):
Abra, Acaa2, Acad8, Acadm, Acads, Acadvl, Acox1, Acta1, Actn2, Adamts1, Agl, Akt1, Akt2, Alas1, Alb, Alox15, Alpk3, Anapc5, Anxa2, Aopep, Apoa1, Apoa2, Apoc1, Apoe, Aqp7,
Arhgef7, Arl1, Atf3, Atp1b1, Atp5f1a, Atp5mc3, Atp5mf, Atp5po, Bag3, Baiap2, Baz1b, Bckdk, Bhlhe40, Bhlhe41, Bola3, Bsg, Btbd8, Bzw2, C17h6orf62-ps1, Canx, Casq2, Cavin1, Cavin2, Cbx5, Ccn2,
Cd36, Cd63, Cd74, Cdkn1a, Chchd3, Chd4, Clic5, Clk4, Cmbl, Col4a1, Col5a3, Col6a3, Cops4, Coq7, Cox5a, Cox7b, Cpeb4, Cpt1a, Cpt1b, Cpt2, Crat, Cryab, Csrp1, Csrp3, Ctbp1,
Cuta, Cyp2c6, Dab2ip, Dennd5a, Desi2, Dnajc15, Dohh, Dsp, Eef2, Efnb3, Egln1, Ehd2, Eif4a1, Eif5, Emc10, Fabp1, Fabp4, Fam111a, Fgf9, Fh, Fhl1, Fmc1, Fth1, Fyco1, Gadd45a,
Git1, Gnpat, Golga4, Got2, Gpihbp1, Grpel1, Guk1, Hadh, Hadhb, Hcfc1r1, Herpud1, Hfe, Hipk1, Hipk2, Hmga2, Hp, Hrc, Hspa8, Hspb7, Hspb8, Idh3a, Ifit1, Ik, Inha, Isca1,
Itgb1bp2, Ivns1abp, Kars1, Kcnk3, Kdelr1, Kgd4, Lamb2, Laptm4b, Ldhal1, Lhcgr, Lmcd1, LOC120101643, LOC685548, Ltbp4, Macrod1, Map3k12, Mast4, Med25, Mfn2, Mob4, Mpc1, Mrps18b, Mrps23, Mrps25, Mrps5,
Msrb1, Mtus1, Mxd4, Myadm, Mybpc3, Myh11, Myh9, Myl3, Napg, Ndufb10, Nedd4, Nfe2l1, Nisch, Nlgn2, Nnt, Notch1, Npepl1, Npm1, Npy, Obscn, Optn, Osbp, Oxa1l, P4ha2, Pacsin2,
Pdk1, Pdk2, Pdk4, Pdlim3, Pdp1, Pecam1, Penk, Per1, Phldb1, Plat, Plec, Plekhf1, Plxnb1, Pnpla2, Pnrc2, Popdc2, Postn, Ppm1b, Ppp1r18, Ppp2ca, Ppp2r1b, Ppp3r1, Prkar1a, Prkd2, Prph,
Psma4, Psmb3, Psmb7, Psmd4, Psme4, Ptp4a3, Rab11b, Rapgef5, Rbis, Rcan2, Rela, Rnf7, Rpl12, Rpl6, Rpp14, Rps11, Rps19, Rrad, RT1-Da, Samm50, Sar1b, Scn1b, Scn7a, Sec11a, Serpina3c,
Serpina3n, Sertad1, Sesn1, Sh2b1, Shank3, Slain2, Slc25a3, Slc2a4, Slc35f5, Slc4a3, Slc6a8, Slc7a6, Slpi, Sox18, Spag9, Sparcl1, Srrm2, Srsf5, Stat2, Sult1a1, Sult1e1, Swi5, Tagln, Tarbp2, Tfam,
Timm13, Timp4, Tle5, Tln1, Tmem14c, Tmem212, Tmem223, Tmem38a, Tnfrsf12a, Tnni3, Tnnt2, Tns1, Tob2, Tprg1l, Trim63, Trim72, Txnip, Ubr5, Usf2, Usp2, Usp47, Vdac2, Vegfa, Vegfb, Vwf,
Wbp1l, Wbp2, Wipf1, Xirp1, Zfp36l2

Down-regulated or lower (320):
Mrps35 Papss1 Gabarap Clta Ak3 Itm2c LOC100910558 Kmt5a Mfap5 Inhbe Map1a Dync1i2 Clpx Glod5 Klc1 Pcolce Bpnt1 Mrpl43 Pgap6 Gmpr Hltf Rraga Cox8b Hibadh Chpt1
Atp5f1c Yju2b Vim Mrps28 Tsc22d1 Sms Ehd1 Tmem167b Jtb Aldh6a1 Lsm5 Nme2 Ehd4 Tomm22 Sdhd Tspan3 Eln Lypla2 Bri3 Puf60 Ndufa3 Ptpn11 Dnaja2 Rexo2 Baat
Tnfsf12 Stau2 Psmc5 Ccl6 Rhot1 Timm8a1 Chst10 Cdc42 Plpbp Mrps24 Ybx3 S100a4 Gpcpd1 Mdh2 Calm2 LOC690109 Faap24 Mrpl16 Tsc22d4 Usp14 Pmpca Gtf2h5 Pcbp1 Mrfap1 Ciapin1
Csde1 Qki Sub1 Gbe1 Msl3 Arl8b Cpd Slc25a4 Krcc1 Ubl3 Mylk3 Eef1g C1qbp Adprhl1 Cnn3 Ywhah Snrpb Lage3 Tmem204 Rgs5 Dusp7 Ciao2b Mtx2 Htra3 Gpx3
Alas2 Pitpnb Tmem134 Eef1b2 Dlat Fech Hnrnpk Wls Miga2 Suclg1 Ube2g1 Chmp5 Ip6k1 Pcca Urod Slco2b1 Ube2j2 Bud31 Rps10 Capn15 Zfp330 Ppa1 Ndufaf8 Ankra2 Cav1
Sod2 Cdk11bl1 Ccdc167 Lamp1 Nexn C18h18orf32 Sypl1 Arl2bp Psma1 Mrps7 Selenof Tmem147 Trappc13 Ccng1 Hrk Eif3h Akap1 Tpt1 Rras Tcf4 Adra1b Zc3h15-ps3 Etfb Pdcd6 Rnf114
Ndufb5 Tgm2 Rpsa Cox18 Rps8 Pgam1 Mrps16 Sod1 Actr10 Atp5pb Sgcb Afg3l2 Podxl G0s2 Palm2akap2 Cox17 Trir Churc1 Lmf2 Cxxc5 Acot13 Rab5if Nrep Rbm8a Apln
Mcrip2 Pabir1 Mknk1 Rack1 Ccnd2 Mgat3 Esd Mrpl28 Vdac3 Acadl Apoo Immt Mdh1 Pyroxd2 Hspe1 Tsen34 Ptgds Tomm20 Nipsnap1 Bckdhb Ndufv2 Resf1 Rnase4 Tmem80 Amfr
Enpep Micos10 Usp5 Retsat Rheb Alkbh3 Selenow Rps15 Dalrd3 Cr1l Gspt1 Hspb6 Atp6v0b Psma5 Ibsp Ndufs7 Pcmtd2 Itga7 Zfand6 Sparc Timm21 Cisd1 Timm17a Ndufb11 Pts
Tmem98 Mtmr2 Lman1 Uqcrh Nfyb Rpl23 Ube2b Slc9d1 Mlip Kcna2 Mag Fundc1 Arid2 Pacc1 Tacr1 Ints14 Pgk1 Son Dcn Sert1 Tspan12 St3gal6 Zeb1 Btbd1 Ndufs6
Rpl32 Adora3 Cks1b Napa Ddit4l Ndufb7 HIAT1 Gpc1 Ltap1 Ola1 Akr1b1 Ndufb8 Mef2a Pxdn Use1 Folr1 Smad5 Pkig Tafazzin Psme1 Mcee Prpsap2 Pxmp2 Sulf2 Tmem11
Ldha Lgals1 Akr1a1 Hprt1 Cox10 Med1 Galnt2 Tubb4b Slc25a30 Perp Psmc2 C7h8orf82 Mavs Gfm1 Ppp2cb Sdhb Snw1 Selenoh Col6a1 Timm10 Ddx50 Atp6v0e2 Tagln2 Mrps30 Dhrs11
Pklr Arf4 Mgp Hspa5 Fam162a Atp5mc1 Pecr Wsb2 Tubb5 Dhrs7c Btf3 Mrpl41 Rps3a Snrnp27 Dyrk2 Tppp3 Hsbp1 Igfbp5 Atp5mc2 Rps17
